Organism: Homo sapiens
Source: Enrichr library LINCS L1000 Chem Pert
Set type: genes differentially expressed after treatment with a drug or compound
Resource: https://clue.io/

Up-regulated or higher (71):
ABAT, ABCA8, ASS1, AZGP1, BST2, C1orf116, CAST, CCNG2, CD24, CFB, COL1A1, COL4A1, CRYAB, DAAM1, DNAJB2, DSP, ERBB2, FOLR1, FRMD4B, FSTL1, GADD45B, GDPD5, GPX3, HMOX1, HOXA5,
HPGD, HSPB8, IFI27, IGFBP7, IGKV1-5, IL32, JUND, KRT14, KRT23, KRT7, KRT8, LAMA3, LBH, MAF, MAOA, MINDY1, MTSS1, NDRG1, NEDD9, NEK7, NKX3-1, PCSK5, PDCD4, PDGFD, PDZK1,
PLA2G2A, PYCARD, RAB11FIP1, RARRES1, RETREG1, RPL38, S100A10, SCD, SERPINA3, SERPINE1, SIDT2, SPON2, SULT1A1, TARP, TBC1D9, TFF1, TMT1A, TNFSF13, TXNIP, VAMP8, VAT1

Down-regulated or lower (68):
SPRY4, PMAIP1, CD69, NIBAN1, EIF4A1, PAEP, SLC38A1, PLAUR, BCAT1, KCNMA1, DUSP6, MAPK13, CXCL1, CKAP4, TPBG, DKK1, ADORA2B, ABCC5, TSPAN5, CHST2, KLK11, PLN, CCND1, ETV5, RRS1,
VTCN1, ETV1, ST3GAL5, PHLDA1, ITGA6, CDCP1, CLDN10, CXCL8, RGS2, MUC5B, ITM2A, AREG, SCG5, BAG2, SERPINB2, SLC7A8, IL1R2, CTNNAL1, PDGFRA, CRISP3, NDP, TMEM158, SPRY2, DDX10, FOSL1,
HMGA1, DUSP2, PDE4B, NTS, TSPAN8, GEM, FOXG1, SFRP1, PHLDA2, EREG, MSX1, FXYD5, HP, G0S2, IGHMBP2, DUSP4, SLC20A1, SRPX

Gene set: LJP005 A549 24H-TGX-221-0.37
